Organism: Homo sapiens
Source: Harmonizome dataset LINCS L1000 CMAP Chemical Perturbation Consensus Signatures
Set type: small molecule perturbation
Association: gene-small molecule associations by differential expression of gene following small molecule perturbation
Measurement: gene expression by L1000 assay

Increased expression (199):
ISG15, RSAD2, SOCS2, SLC35D1, TBC1D9B, DIPK1A, BORA, CD300A, ASMTL, SKP2, RABEPK, GATA2, RNASEH2B, LYN, MNDA, KLK1, HMGB1, SIRPB1, CDH3, IFIT1, MCM10, RASGRP2, LRRC19, MTAP, NUP133,
DLGAP5, HSD3B2, USP8, PRR5L, JCAD, AGPAT5, LST1, CTNND1, PCBP3, PARM1, RPP38, CSTF3, RUNDC3B, P2RX1, SLC6A12, SAMHD1, RGS19, PILRA, TUBD1, PLS1, INCENP, BIN2, EIF2S1, FABP6, CTSS,
SETD3, ST3GAL5, CD244, ZNF536, ABCB1, ACBD4, BAHCC1, CASP5, LY86, PIBF1, DOK3, MINDY2, KIR3DL3, JAM3, ADISSP, ADAM10, CDKN2A, RIGI, MS4A12, ALAD, GUCY1A1, CD177, DFFA, PRIM2, CDX2,
WDR76, ATP10A, TFDP1, DCAKD, GTF3A, DSCC1, MTF2, SMIM8, COPS2, UNC5C, LILRA2, SULT4A1, ADGRE3, SAP18, PLN, XAF1, GATA3, NAALADL1, MIPEP, HSPA14, CSDC2, HMHB1, ACSBG1, MIS18BP1, AIF1,
ARHGEF10, PAIP2B, RBKS, CAPN11, MRPL57, PLAAT2, LCP2, MRPL36, IREB2, OAS1, ATAD2, ALDH1B1, ATOH1, PRDX2, IFI27, PTER, ANXA3, CDC6, ZSWIM1, C1QTNF3, ZNF124, TOP1, CHP2, C2CD2, KBTBD11,
OAS2, ACTR5, INPP5D, GALNT3, MRPL39, ATP2B3, BCL11B, AJAP1, TRPV6, LILRA4, MFHAS1, EML1, GUCA2A, SPIN1, POP7, RSU1, LDAH, B3GNT2, GPR4, COL8A2, GPR6, LILRA3, RFC2, PTGDR, PLEK,
LNPEP, TBC1D31, UGT2A3, PIP5K1B, SP4, DNAAF5, BBX, HMBS, MACIR, CD101, CDH6, NDC1, NUBPL, PTCD2, IFIT5, KIAA1614, XRCC4, SLC25A37, CDH4, TIMM13, MMP17, TNRC6B, POU4F2, PRRG4, PTPRD,
REG1A, SREK1IP1, GNL3L, VWA7, BTBD1, TNFAIP6, CC2D2B, BEST2, GLRX5, PIK3CG, CORO1A, ENTREP2, ZNF692, UPF2, DNTT, RAD54B, P2RY2, CCT4, IFIT3, ARMC1, PDSS1, LAS1L, RBM12B, MYOD1

Decreased expression (205):
TIMP1, PIM1, PRAF2, BCL3, TPP1, ARHGEF2, MYO6, SNX13, CRTAP, MNT, NAA11, SPTLC2, GPKOW, C1QL1, NFATC2IP, BHLHE40, EGFR, SQSTM1, SLC38A7, MMP16, WDR45, STAT6, ERCC5, IL6ST, PPP2R5A,
APOD, GBA1LP, MDK, NUPR1, TIMP4, LRRC31, GBP2, LGALS8, NXF2, LCAT, SCAMP3, ITGA10, NAB1, VPS9D1, KLF3, CTC1, PMF1, PRSS21, ACAN, THBS3, FYN, ZNF282, ARAF, SNRNP35, SSX1,
GOLGB1, HARS2, OS9, TCEA2, GABRE, WWP2, SYT17, KLHDC2, CLK2, TLE3, LRP4, DUSP12, GPRC5B, PTHLH, GRIK2, CD63, GSTT1, CLEC3B, EXOC7, PRKAB1, ZNF274, VEGFA, YIPF3, PTPN2, TCIRG1,
XBP1, ST3GAL1, TFPI, BMP1, MAP3K6, LIF, PLA1A, HERC2P3, ZNF212, CTSA, GAD1, FOXD1, MAGED2, RNF24, ASB1, ECM1, CTNS, KCNN4, ANXA10, DLL3, GNPDA1, PER2, ZNF83, ARID5B, SPATA20,
BMERB1, CRIP1, MAP1B, BCKDHA, TCF25, MBTPS1, FUS, KLHDC4, PHF8, TIMM17B, KDSR, WDR13, PRAME, MOCOS, POGK, F8, METTL25B, KLHL36, PLEKHA6, PEX19, UAP1, TRAF1, RCOR3, CRCT1, MAP3K4,
CTSL, DCLK1, VOPP1, ATAT1, SUSD5, COX7A1, TOM1, EIF2B5, BRD9, KBTBD2, FAM50A, PDS5A, VAMP4, GFPT2, ABCF1, GUSB, TSC22D3, ATP6AP1, CXXC4, CCDC22, RNMT, SPG7, TAPBP, TENT4A, HNRNPDL,
ZNF821, SGSM2, ATP6V0E1, PLAAT1, PVR, ASB8, CFB, UBE2L6, TMEM208, NFKB1, SLC35B1, EMP1, CSNK1D, KIAA0040, DNM1, SEC24C, DERL2, MED12, ADCY1, STXBP1, NDUFS2, PLP2, MAGEA3, SNED1, TFF3,
KAT5, SFSWAP, MLH1, FKBP9, KAZALD1, PHOX2A, TPST1, PRSS16, SPAG7, TRIM27, ERP29, IST1, SOCS3, NAGK, TOPBP1, ABCA5, SLC35A2, HABP2, CLTA, ZC3H11A, DNALI1, CHMP7, ANKRD12, SYNM, MUC1,
RELA, G6PD, TCF7L1, GTPBP2, PCBD1

Set: BRD-K50133846
